Set: BRD-A72180425_2-[(chloroacetyl)(4-methoxyphenyl)amino]-N-(2-phenylethyl)-2-thien-2-ylacetamide_MCF7_6.0_h_10.0_um
Species: Homo sapiens
Database: Harmonizome dataset LINCS L1000 CMAP Signatures of Differentially Expressed Genes for Small Molecules
Set type: small molecule perturbation
Association: gene-small molecule associations by differential expression of gene following small molecule perturbation
Measurement: gene expression by L1000 assay

Increased expression (63):
- RGCC (regulator of cell cycle)
- HSPH1 (heat shock protein family H (Hsp110) member 1)
- KRT13 (keratin 13)
- PENK (proenkephalin)
- G0S2 (G0/G1 switch 2)
- VEGFA (vascular endothelial growth factor A)
- SERPINH1 (serpin family H member 1)
- KRT23 (keratin 23)
- KLK10 (kallikrein related peptidase 10)
- SLC7A11 (solute carrier family 7 member 11)
- CHI3L1 (chitinase 3 like 1)
- HSPA6 (heat shock protein family A (Hsp70) member 6)
- CD9 (CD9 molecule)
- CHAC1 (ChaC glutathione specific gamma-glutamylcyclotransferase 1)
- ATF3 (activating transcription factor 3)
- MYC (MYC proto-oncogene, bHLH transcription factor)
- SEL1L3 (SEL1L family member 3)
- MMP7 (matrix metallopeptidase 7)
- GOLGA8A (golgin A8 family member A)
- ACTN1 (actinin alpha 1)
- HSPA1A (heat shock protein family A (Hsp70) member 1A)
- ACAN (aggrecan)
- SERPINE2 (serpin family E member 2)
- GCLC (glutamate-cysteine ligase catalytic subunit)
- GCLM (glutamate-cysteine ligase modifier subunit)
- ELANE (elastase, neutrophil expressed)
- MX1 (MX dynamin like GTPase 1)
- NFIL3 (nuclear factor, interleukin 3 regulated)
- ISLR (immunoglobulin superfamily containing leucine rich repeat)
- CEP57 (centrosomal protein 57)
- PLAUR (plasminogen activator, urokinase receptor)
- ADM (adrenomedullin)
- TNFRSF11B (TNF receptor superfamily member 11b)
- 1060P11.3
- CLEC11A (C-type lectin domain containing 11A)
- DDIT3 (DNA damage inducible transcript 3)
- CXCL8 (C-X-C motif chemokine ligand 8)
- LYZ (lysozyme)
- THBS4 (thrombospondin 4)
- COL9A3 (collagen type IX alpha 3 chain)
- MYLK (myosin light chain kinase)
- UCP2 (uncoupling protein 2)
- AUTS2 (activator of transcription and developmental regulator AUTS2)
- DNAJB1 (DnaJ heat shock protein family (Hsp40) member B1)
- FOSL1 (FOS like 1, AP-1 transcription factor subunit)
- LCN2 (lipocalin 2)
- MMP9 (matrix metallopeptidase 9)
- KRT15 (keratin 15)
- SPRR3 (small proline rich protein 3)
- CAPN2 (calpain 2)
- GADD45A (growth arrest and DNA damage inducible alpha)
- FTH1 (ferritin heavy chain 1)
- SLC2A3 (solute carrier family 2 member 3)
- PHLDA1 (pleckstrin homology like domain family A member 1)
- CEBPG (CCAAT enhancer binding protein gamma)
- DDIT4 (DNA damage inducible transcript 4)
- JUN (Jun proto-oncogene, AP-1 transcription factor subunit)
- CRYAB (crystallin alpha B)
- CRISP3 (cysteine rich secretory protein 3)
- IFRD1 (interferon related developmental regulator 1)
- HMOX1 (heme oxygenase 1)
- IGF1R (insulin like growth factor 1 receptor)
- ASNS (asparagine synthetase (glutamine-hydrolyzing))

Decreased expression (28):
ACKR3 ADA ADAMDEC1 AHR ATF5 BCHE CCNF CDH1 COL4A5 COL4A6 CPS1 DNAJA3 EPB41L3 EXT1 GBP1 GNAS H2BC12 H2BC12L HEY1 HPGD LMO3 MARCKSL1 METRN SERPINB9 SH3BGRL
ST18 TFPI TUBA1A
